Gene list: LJP006 LNCAP 3H-BMS-387032-1.11
Species: Homo sapiens
Database: Enrichr library LINCS L1000 Chem Pert
Set type: genes differentially expressed after treatment with a drug or compound
Resource: https://clue.io/

Up-regulated or higher (56):
- ALDH1A3 (aldehyde dehydrogenase 1 family member A3)
- ALG8 (ALG8 alpha-1,3-glucosyltransferase)
- AMMECR1 (AMMECR nuclear protein 1)
- ANO1 (anoctamin 1)
- BBLN (bublin coiled coil protein)
- C7 (complement C7)
- CHEK2 (checkpoint kinase 2)
- CHGB (chromogranin B)
- CLDN10 (claudin 10)
- COL9A3 (collagen type IX alpha 3 chain)
- CTTN (cortactin)
- DENND2D (DENN domain containing 2D)
- DNAJC12 (DnaJ heat shock protein family (Hsp40) member C12)
- EPHA3 (EPH receptor A3)
- FBN2 (fibrillin 2)
- GPM6A (glycoprotein M6A)
- GRIA2 (glutamate ionotropic receptor AMPA type subunit 2)
- GSTA1 (glutathione S-transferase alpha 1)
- HLA-DPA1 (major histocompatibility complex, class II, DP alpha 1)
- HLA-DPB1 (major histocompatibility complex, class II, DP beta 1)
- HLA-DRA (major histocompatibility complex, class II, DR alpha)
- IGF1 (insulin like growth factor 1)
- ISYNA1 (inositol-3-phosphate synthase 1)
- ITPRID2 (ITPR interacting domain containing 2)
- KDELR3 (KDEL endoplasmic reticulum protein retention receptor 3)
- L1CAM (L1 cell adhesion molecule)
- METRN (meteorin, glial cell differentiation regulator)
- MLF1 (myeloid leukemia factor 1)
- MMD (monocyte to macrophage differentiation associated)
- MXRA5 (matrix remodeling associated 5)
- NTS (neurotensin)
- PAK1 (p21 (RAC1) activated kinase 1)
- PDE1A (phosphodiesterase 1A)
- PDE2A (phosphodiesterase 2A)
- PRKACB (protein kinase cAMP-activated catalytic subunit beta)
- PTGS1 (prostaglandin-endoperoxide synthase 1)
- PTPRD (protein tyrosine phosphatase receptor type D)
- RARRES2 (retinoic acid receptor responder 2)
- SCG5 (secretogranin V)
- SEMA3A (semaphorin 3A)
- SERPINA5 (serpin family A member 5)
- SERPINE2 (serpin family E member 2)
- SFRP1 (secreted frizzled related protein 1)
- SLC4A4 (solute carrier family 4 member 4)
- SPARC (secreted protein acidic and cysteine rich)
- SPON1 (spondin 1)
- SRPX (sushi repeat containing protein X-linked)
- TERT (telomerase reverse transcriptase)
- TFF1 (trefoil factor 1)
- THBS2 (thrombospondin 2)
- THBS4 (thrombospondin 4)
- TMEM45A (transmembrane protein 45A)
- TSPAN1 (tetraspanin 1)
- VIM (vimentin)
- VNN1 (vanin 1)
- VWA5A (von Willebrand factor A domain containing 5A)

Down-regulated or lower (83):
- ADRB2 (adrenoceptor beta 2)
- AHNAK (AHNAK nucleoprotein)
- ARID4B (AT-rich interaction domain 4B)
- ARL4A (ARF like GTPase 4A)
- ATP1B1 (ATPase Na+/K+ transporting subunit beta 1)
- AURKA (aurora kinase A)
- AUTS2 (activator of transcription and developmental regulator AUTS2)
- BACE2 (beta-secretase 2)
- BIRC3 (baculoviral IAP repeat containing 3)
- BTG1 (BTG anti-proliferation factor 1)
- C6orf62 (chromosome 6 open reading frame 62)
- CD24 (CD24 molecule)
- CDC25A (cell division cycle 25A)
- CDCA4 (cell division cycle associated 4)
- CEBPB (CCAAT enhancer binding protein beta)
- CEBPG (CCAAT enhancer binding protein gamma)
- CHAC1 (ChaC glutathione specific gamma-glutamylcyclotransferase 1)
- CHIC2 (cysteine rich hydrophobic domain 2)
- CITED2 (Cbp/p300 interacting transactivator with ED-rich tail 2)
- DDIT4 (DNA damage inducible transcript 4)
- DKK1 (dickkopf Wnt signaling pathway inhibitor 1)
- DNAJB1 (DnaJ heat shock protein family (Hsp40) member B1)
- DUSP5 (dual specificity phosphatase 5)
- EGFR (epidermal growth factor receptor)
- EIF5 (eukaryotic translation initiation factor 5)
- ETS2 (ETS proto-oncogene 2, transcription factor)
- FBXO34 (F-box protein 34)
- FZD5 (frizzled class receptor 5)
- GADD45A (growth arrest and DNA damage inducible alpha)
- GATA2 (GATA binding protein 2)
- GDF15 (growth differentiation factor 15)
- GLUL (glutamate-ammonia ligase)
- GSPT2 (G1 to S phase transition 2)
- HERPUD1 (homocysteine inducible ER protein with ubiquitin like domain 1)
- HES1 (hes family bHLH transcription factor 1)
- HMGB2 (high mobility group box 2)
- HMOX1 (heme oxygenase 1)
- ID1 (inhibitor of DNA binding 1)
- ID3 (inhibitor of DNA binding 3)
- IER5 (immediate early response 5)
- JAG1 (jagged canonical Notch ligand 1)
- JMJD6 (jumonji domain containing 6, arginine demethylase and lysine hydroxylase)
- KLF4 (KLF transcription factor 4)
- LCMT2 (leucine carboxyl methyltransferase 2)
- LRIG1 (leucine rich repeats and immunoglobulin like domains 1)
- MARCHF6 (membrane associated ring-CH-type finger 6)
- MCL1 (MCL1 apoptosis regulator, BCL2 family member)
- MED17 (mediator complex subunit 17)
- MSL2 (MSL complex subunit 2)
- MYC (MYC proto-oncogene, bHLH transcription factor)
- NAMPT (nicotinamide phosphoribosyltransferase)
- NFIL3 (nuclear factor, interleukin 3 regulated)
- NFKBIA (NFKB inhibitor alpha)
- NRIP1 (nuclear receptor interacting protein 1)
- NRN1 (neuritin 1)
- NUSAP1 (nucleolar and spindle associated protein 1)
- PIK3R1 (phosphoinositide-3-kinase regulatory subunit 1)
- PLAGL2 (PLAG1 like zinc finger 2)
- PMAIP1 (phorbol-12-myristate-13-acetate-induced protein 1)
- PTGER4 (prostaglandin E receptor 4)
- RAP2B (RAP2B, member of RAS oncogene family)
- RBM15 (RNA binding motif protein 15)
- RHOBTB3 (Rho related BTB domain containing 3)
- RRS1 (regulator of ribosome synthesis 1)
- SERTAD2 (SERTA domain containing 2)
- SFTPA2 (surfactant protein A2)
- SGK1 (serum/glucocorticoid regulated kinase 1)
- SIK1 (salt inducible kinase 1)
- SLC38A2 (solute carrier family 38 member 2)
- SMAD7 (SMAD family member 7)
- SPATA2 (spermatogenesis associated 2)
- SPP1 (secreted phosphoprotein 1)
- TCF7L2 (transcription factor 7 like 2)
- TFAP2C (transcription factor AP-2 gamma)
- TIPARP (TCDD inducible poly(ADP-ribose) polymerase)
- TPSAB1 (tryptase alpha/beta 1)
- TPSB2 (tryptase beta 2)
- TRIB3 (tribbles pseudokinase 3)
- VEGFA (vascular endothelial growth factor A)
- WEE1 (WEE1 G2 checkpoint kinase)
- ZBTB18 (zinc finger and BTB domain containing 18)
- ZFP36L2 (ZFP36 like 2 zinc finger CCCH-type)
- ZNF217 (zinc finger protein 217)
